# Esmolol (hydrochloride)_LoVo

Organism: Homo sapiens
Source: Harmonizome dataset Tahoe Therapeutics Tahoe 100M Perturbation Atlas
Set type: drug perturbation
Association: gene-drug perturbation associations by differential expression of gene following drug perturbation
Measurement: gene expression by RNA-seq

Esmolol (hydrochloride) perturbation in LoVo cell line (Tahoe Therapeutics)

Increased expression (100):
EPS8, THSD4, FAT1, FLNB, PABPC1, SLCO1B3, MYOF, MSI2, PTPRG, PTPRK, CALB1, ITGA6, TRIM2, HSP90B1, ANXA2, SLC7A11, EZR, AKAP13, MDM2, ARIH1, GAPDH, EEF2, FOXP1, ARHGAP26, P3H2,
PPP3CA, TBC1D8, SHROOM3, RAD51B, ACTG1, TBL1XR1, RIMKLB, TNRC18, GOLGA4, KMT2C, MPRIP, CDC42BPA, CUX1, RPS2, UBE2H, LMO7, ETNK1, CEMIP, SRRM2, CTBP2, ANKRD11, PKP2, DSPP, CYSTM1, MAML2,
TAF1D, MYO1E, B4GALNT3, ANKRD17, KIF5B, RAP1B, DSCAM, HNRNPA1, TLN2, VCL, PLAC8, POTEF, RPL3, PCDHB16, MED13L, RPL13A, TCF12, FOXO1, NPM1, RPS6, HSP90AB1, GARS1, DOCK5, AGAP1, FGD4,
NOS1AP, MYO1D, HSPD1, IARS1, RNF213, IGF2BP2, LPP, PPFIBP1, MBNL1, ZCCHC7, SQSTM1, OXSR1, SLTM, SETD5, ESYT2, LAMA4, ACTN4, SPTBN1, AHCYL2, PSME4, ZC3HAV1, EIF3A, GMDS, CTNNA1, GFPT1

Decreased expression (100):
- RPLP1 (ribosomal protein lateral stalk subunit P1)
- TMSB10 (thymosin beta 10)
- TPT1 (tumor protein, translationally-controlled 1)
- RPL35A (ribosomal protein L35a)
- RPL31 (ribosomal protein L31)
- IL1RAPL1 (interleukin 1 receptor accessory protein like 1)
- RPS19 (ribosomal protein S19)
- RPS23 (ribosomal protein S23)
- RPL34 (ribosomal protein L34)
- RPS24 (ribosomal protein S24)
- RPL32 (ribosomal protein L32)
- RPS5 (ribosomal protein S5)
- HLA-B (major histocompatibility complex, class I, B)
- RPLP2 (ribosomal protein lateral stalk subunit P2)
- FRMD5 (FERM domain containing 5)
- ITGA2 (integrin subunit alpha 2)
- RPL38 (ribosomal protein L38)
- F3 (coagulation factor III, tissue factor)
- ERO1A (endoplasmic reticulum oxidoreductase 1 alpha)
- FTL (ferritin light chain)
- SERPINB1 (serpin family B member 1)
- CEACAM5 (CEA cell adhesion molecule 5)
- DNAJA1 (DnaJ heat shock protein family (Hsp40) member A1)
- RPS17 (ribosomal protein S17)
- HPGD (15-hydroxyprostaglandin dehydrogenase)
- HSP90AA1 (heat shock protein 90 alpha family class A member 1)
- RPL9 (ribosomal protein L9)
- PHLDA1 (pleckstrin homology like domain family A member 1)
- IER3 (immediate early response 3)
- TPM4 (tropomyosin 4)
- CALM1 (calmodulin 1)
- NPSR1 (neuropeptide S receptor 1)
- RPL36A (ribosomal protein L36a)
- UBA52 (ubiquitin A-52 residue ribosomal protein fusion product 1)
- RPL4 (ribosomal protein L4)
- UQCRQ (ubiquinol-cytochrome c reductase complex III subunit VII)
- RPS15 (ribosomal protein S15)
- IFI6 (interferon alpha inducible protein 6)
- RPS13 (ribosomal protein S13)
- RPS21 (ribosomal protein S21)
- CCT4 (chaperonin containing TCP1 subunit 4)
- INHBA (inhibin subunit beta A)
- RPS11 (ribosomal protein S11)
- PTPRR (protein tyrosine phosphatase receptor type R)
- RPL37A (ribosomal protein L37a)
- ISG15 (ISG15 ubiquitin like modifier)
- RPS29 (ribosomal protein S29)
- TSPAN8 (tetraspanin 8)
- PNRC1 (proline rich nuclear receptor coactivator 1)
- CCNH (cyclin H)
- RPL36AL (ribosomal protein L36a like)
- INTS6 (integrator complex subunit 6)
- RPL35 (ribosomal protein L35)
- RPS6KA5 (ribosomal protein S6 kinase A5)
- APOL1 (apolipoprotein L1)
- S100P (S100 calcium binding protein P)
- S100A11 (S100 calcium binding protein A11)
- DSG2 (desmoglein 2)
- DSC3 (desmocollin 3)
- DCBLD2 (discoidin, CUB and LCCL domain containing 2)
- RPL39 (ribosomal protein L39)
- EEF1D (eukaryotic translation elongation factor 1 delta)
- CEACAM6 (CEA cell adhesion molecule 6)
- NDRG1 (N-myc downstream regulated 1)
- RPS27 (ribosomal protein S27)
- GLCCI1 (glucocorticoid induced 1)
- BMP4 (bone morphogenetic protein 4)
- ABHD3 (abhydrolase domain containing 3, phospholipase)
- CD63 (CD63 molecule)
- COXFA4 (cytochrome c oxidase associated subunit FA4)
- LRRC23 (leucine rich repeat containing 23)
- RPS8 (ribosomal protein S8)
- RPS10 (ribosomal protein S10)
- RPS25 (ribosomal protein S25)
- SAMD9 (sterile alpha motif domain containing 9)
- COX5A (cytochrome c oxidase subunit 5A)
- IGFBP3 (insulin like growth factor binding protein 3)
- HSPH1 (heat shock protein family H (Hsp110) member 1)
- RPS4X (ribosomal protein S4 X-linked)
- NPR2 (natriuretic peptide receptor 2)
- RPL19 (ribosomal protein L19)
- MYL6 (myosin light chain 6)
- AGR2 (anterior gradient 2, protein disulphide isomerase family member)
- SLC5A3 (solute carrier family 5 member 3)
- ARL4C (ARF like GTPase 4C)
- MYDGF (myeloid derived growth factor)
- BMAL2 (basic helix-loop-helix ARNT like 2)
- NR2F2 (nuclear receptor subfamily 2 group F member 2)
- PLIN3 (perilipin 3)
- SELENOK (selenoprotein K)
- NUDT4 (nudix hydrolase 4)
- SH3BGRL3 (SH3 domain binding glutamate rich protein like 3)
- RPL5 (ribosomal protein L5)
- RPL7 (ribosomal protein L7)
- NFKBIZ (NFKB inhibitor zeta)
- RPL23 (ribosomal protein L23)
- RESF1 (retroelement silencing factor 1)
- UQCRH (ubiquinol-cytochrome c reductase hinge protein)
- DDX1 (DEAD-box helicase 1)
- DKK1 (dickkopf Wnt signaling pathway inhibitor 1)
